Gene set: CPC012 ASC 24H-BRD-K87909389-10.0
Species: Homo sapiens
Database: Enrichr library LINCS L1000 Chem Pert
Set type: genes differentially expressed after treatment with a drug or compound
Resource: https://clue.io/

Up-regulated or higher (84):
- ZNF132 (zinc finger protein 132)
- CEP72 (centrosomal protein 72)
- PUS7L (pseudouridine synthase 7 like)
- LILRA6 (leukocyte immunoglobulin like receptor A6)
- NRXN3 (neurexin 3)
- CTRB2 (chymotrypsinogen B2)
- CBLB (Cbl proto-oncogene B)
- FAM168A (family with sequence similarity 168 member A)
- PSMA7 (proteasome 20S subunit alpha 7)
- KCNN3 (potassium calcium-activated channel subfamily N member 3)
- ADCY9 (adenylate cyclase 9)
- TANC2 (tetratricopeptide repeat, ankyrin repeat and coiled-coil containing 2)
- TIMM44 (translocase of inner mitochondrial membrane 44)
- ABHD2 (abhydrolase domain containing 2, acylglycerol lipase)
- AKT1 (AKT serine/threonine kinase 1)
- DDAH1 (dimethylarginine dimethylaminohydrolase 1)
- WDR59 (WD repeat domain 59)
- MAP4K1 (mitogen-activated protein kinase kinase kinase kinase 1)
- APEH (acylaminoacyl-peptide hydrolase)
- PAH (phenylalanine hydroxylase)
- ESR1 (estrogen receptor 1)
- NPHS1 (NPHS1 adhesion molecule, nephrin)
- CEP104 (centrosomal protein 104)
- MFNG (MFNG O-fucosylpeptide 3-beta-N-acetylglucosaminyltransferase)
- TPI1 (triosephosphate isomerase 1)
- CDKN2D (cyclin dependent kinase inhibitor 2D)
- MRPL24 (mitochondrial ribosomal protein L24)
- TALDO1 (transaldolase 1)
- CASP1 (caspase 1)
- HSPA1A (heat shock protein family A (Hsp70) member 1A)
- ACOX1 (acyl-CoA oxidase 1)
- UTP14A (UTP14A small subunit processome component)
- PLEKHH3 (pleckstrin homology, MyTH4 and FERM domain containing H3)
- ITCH (itchy E3 ubiquitin protein ligase)
- ALPK1 (alpha kinase 1)
- TBC1D1 (TBC1 domain family member 1)
- RAB3GAP2 (RAB3 GTPase activating non-catalytic protein subunit 2)
- CD164 (CD164 molecule)
- FAM234B (family with sequence similarity 234 member B)
- DBH (dopamine beta-hydroxylase)
- PIK3CA (phosphatidylinositol-4,5-bisphosphate 3-kinase catalytic subunit alpha)
- DEPTOR (DEP domain containing MTOR interacting protein)
- RETSAT (retinol saturase)
- ATP6V0C (ATPase H+ transporting V0 subunit c)
- DICER1 (dicer 1, ribonuclease III)
- KLK13 (kallikrein related peptidase 13)
- HMGA2 (high mobility group AT-hook 2)
- BBIP1 (BBSome interacting protein 1)
- ITGA2B (integrin subunit alpha 2b)
- ADRA1A (adrenoceptor alpha 1A)
- LOC100508797
- ITGB5 (integrin subunit beta 5)
- TBXA2R (thromboxane A2 receptor)
- TCP10L (t-complex 10 like)
- KRT5 (keratin 5)
- TM4SF1 (transmembrane 4 L six family member 1)
- CD93 (CD93 molecule)
- YRDC (yrdC N6-threonylcarbamoyltransferase domain containing)
- TAF6 (TATA-box binding protein associated factor 6)
- CAPN10 (calpain 10)
- HNRNPH2 (heterogeneous nuclear ribonucleoprotein H2)
- ETF1 (eukaryotic translation termination factor 1)
- KCNJ12 (potassium inwardly rectifying channel subfamily J member 12)
- CACFD1 (calcium channel flower domain containing 1)
- NUDT21 (nudix hydrolase 21)
- KRT19P2 (keratin 19 pseudogene 2)
- ANAPC5 (anaphase promoting complex subunit 5)
- PTMA (prothymosin alpha)
- CRTC3 (CREB regulated transcription coactivator 3)
- DTNA (dystrobrevin alpha)
- NTRK2 (neurotrophic receptor tyrosine kinase 2)
- CCND2 (cyclin D2)
- NPAS1 (neuronal PAS domain protein 1)
- NUCB1 (nucleobindin 1)
- TLL2 (tolloid like 2)
- APOOL (apolipoprotein O like)
- CRY2 (cryptochrome circadian regulator 2)
- NFYA (nuclear transcription factor Y subunit alpha)
- NPAS2 (neuronal PAS domain protein 2)
- HAVCR1 (hepatitis A virus cellular receptor 1)
- GRK6 (G protein-coupled receptor kinase 6)
- NPRL3 (NPR3 like, GATOR1 complex subunit)
- HACL2 (2-hydroxyacyl-CoA lyase 2)
- ASMTL (acetylserotonin O-methyltransferase like)

Down-regulated or lower (147):
ABAT, ACACA, ACAT1, ACO1, ACO2, ADH5, ALDH7A1, ALX3, AMACR, AMPD3, ANKRA2, APC2, APOBEC3G, APOE, ARHGAP28, ARHGAP44, ARHGEF18, ARID5B, ARSL, ASAP3, ASGR1, ASGR2, ASPHD1, ATMIN, ATP2B3,
ATP9A, AUP1, BAD, BAIAP2, BCAT2, BCR, BHLHE40, BMP3, BSPRY, BTNL2, BUB1, C2CD2, CA12, CACNG4, CACYBP, CALML5, CAPRIN1, CASP6, CCNL1, CD27, CD33, CENPC, CFAP410, CHRNA1, CLEC4M,
CNOT4, COIL, COL10A1, COL19A1, COPS7B, COPS8, CPOX, CREB1, CSH1, CSNK1A1, CT62, DCC, DHX9, DIAPH1, DKC1, DLEC1, DOCK4, DYNC2LI1, EDNRB, EIF4EBP1, EML3, ENGASE, EPHB3, EXO5, EZH2,
FAM53C, FBXL6, FGFR2, FOXG1, GFAP, GMNN, GPR12, GRB10, HAND2, HDAC6, HEG1, HFE, HKDC1, HLA-C, HOOK1, HRH4, HSD17B11, ICAM3, IGF2R, IGFBP1, IKBKE, INVS, ITPR2, JADE2, KAZN,
KLHL21, LHX1, LRP10, METRN, MUC1, NAXD, NGRN, NOTCH1, NPEPL1, NRF1, NTRK2, PAK4, PAK6, PARP1, PLEKHM1, PRDX6, PRKAR1B, PSMD2, PTK2B, RAB11B, RAB3GAP1, RAI14, RSRP1, SCP2, SDHB,
SH3BP5, SKIC2, SLC25A14, SLC75A1, SMC1A, SMIM8, SMNDC1, SORBS3, TASOR2, TBP, TBX19, TIMP2, TRIM13, TSEN2, TUBB6, USP14, YJU2, ZNF586, ZNF821, ZNF83, ZNF862, ZSCAN32
